Silenced gene: C1orf210
Species: Homo sapiens
Database: CM4AI KOLF21J CRISPRi Gene Perturbation Atlas, Harmonizome

Up-regulated genes (236):
P2RX3, VMO1, SLC6A3, NKX6-3, RTL5, TCF21, ZNF480, MGAM2, TEX53, ITIH6, MEOX2, SLC26A4, TMEM42, ITIH2, ASCC2, COX8A, PPIA, HAVCR1, RIOX1, ADAM29, POLR3D, LGR5, GPR68, CRB1, CSPG4,
PTAFR, PIK3C2G, SPATA32, SEMA4D, JOSD1, SERPINA10, TMED10, GJA5, RSRP1, NCAM2, DMRTC2, TRAF3IP2, TOPBP1, C11orf86, TENT5C, DNASE1L2, SLITRK1, WDR24, EGFLAM, LMNTD1, IDO2, SAMD11, PROKR2, ERVFRD-1, AZGP1,
PRTN3, FKBP1C, TREH, MYBBP1A, GNG13, TAS1R1, FRYL, KCNE2, FAM221B, SLC35D3, PRM1, EMCN, LENG9, LRRC52, SLC25A22, OTUD6A, GCNT3, ACADL, ZACN, SLC6A13, OR5H2, NAV2, TIMELESS, MYADML2, IGSF10,
DYTN, EFNB2, CD99L2, F11, CAGE1, ADD3, ARNT2, ZGLP1, TEKT5, ADGRF5, RLBP1, GNPAT, SPATA4, GMFG, HORMAD2, PAX5, BTNL3, NRN1, EDN1, C11orf96, HTR6, CFAP184, OR1G1, BTN1A1, LRG1,
GBA1, OAS3, ZCCHC12, KCTD11, ADGRG1, ALOXE3, KYNU, OR6M1, ZNF577, F2RL3, CSF2RA, AMY2B, C12orf75, ZDHHC11B, DNAI2, NOX3, ANGPTL3, CYP2J2, ARRDC5, PER1, JAG2, TP73, OR52E5, HDDC3, ADH6,
PLAUR, DPF3, CHRNA4, ADAD2, GABRD, PCDHGA9, ARL13B, GLTP, AZIN2, SV2C, CD79A, SYNE3, ZNF469, PEBP4, CALM2, PLET1, NMUR1, AHSG, SPARC, HHLA2, GRIN1, IFT70A, FUT3, TAS2R1, SLC6A1,
IL5, USP26, PMP2, S100Z, UGT2B10, EIF4E2, CATSPERT, EDAR, OR51L1, LANCL3, OR6F1, WNT11, FCRLB, SEC24D, MAK, WDR87, RAE1, LDHD, AARS2, BTNL9, SULT1C3, CDT1, MYH7B, HAS1, KCTD21,
ADGRG3, AGAP5, USO1, JAK1, CLEC4C, MLLT1, GH1, CMTM2, NCBP2L, SNRNP35, DLL1, LRRIQ4, ZNF407, FAM153A, ZFP57, TP53INP2, TMEM139, METTL26, SH3TC2, CELF6, CLCA4, HIC2, OMA1, AWAT1, KIAA2012,
CIMIP7, CELA2A, TMEM132D, UBE2C, FOXJ1, PFAS, MS4A14, MYOCOS, EXTL1, PIK3R4, NTRK1, FGL2, GPRASP3, SLC4A9, SEMA3G, STMN4, IRF8, OR3A3, S100A5, MED29, SLC9A3, MAP1LC3C, NAA11, MEP1A, NPAS4,
OSR2, KLK3, CLEC12A, TRPC6, ANKRD17, ARL13A, SLC4A1, TSSK6, RFT1, DEFB109B, MAB21L3
